GSE157585 Metformin NoResisTrain Hs Muscle
Homo sapiens, Enrichr library Diabetes Perturbations GEO 2022

Study: GSE157585
Set type: genes differentially expressed in disease samples or models against controls
Resource: https://appyters.maayanlab.cloud/#/Gene_Expression_T2D_Signatures

Up-regulated or higher (181):
CCL17, VMO1, OXCT2, KCNE5, TNC, HCN2, UCN2, SERPINB3, GDF1, SPNS3, IL1R2, RASSF7, SACK1E, FOLR1, NBPF26, KRTAP5-1, IGSF22, BPIFB1, RMI2, CXCL10, PRR22, APOB, CLEC4G, TNFSF12-TNFSF13, HAPLN1,
S100A14, RIMBP2, FOXD4L1, NKD2, MGAT5B, EFNA2, TBC1D3L, SPAG6, SIT1, ACTC1, NPPA, MYL5, ARSI, IQCF1, ZNF683, CRABP2, CFAP57, UTS2R, VAX2, SLITRK3, CCL18, CCR5, FCRLB, EFCAB8, OIT3,
RAB33A, FAM156B, OLIG1, HRNR, MADCAM1, MUC16, DNAH8, VN1R2, GBP6, SLC44A5, APOC2, C8G, F8A3, IFI6, ASCL5, CXCL11, ZCCHC18, MANSC4, FCER2, ST14, GPR173, SAA2-SAA4, DND1, PVALB, IL32,
MT1A, ASTL, OLIG2, MAOA, CDKN2A, LRRC70, SAA2, PSCA, TTC9B, GZMA, KCNK5, NPIPB15, CFAP73, GSTT1, C1QC, CCDC74B, C1QB, UBASH3A, TGFA, NPIPA8, HGFAC, NPIPB6, TREM2, SOCS1, ADGRB1,
NOXRED1, GBP7, TUBB3, NTRK1, GSTM1, MROH6, NPIPA3, PHF24, SUCNR1, BEX1, HSFX2, NPTX1, DMBT1, MYL4, CD7, FGFBP2, SHD, TNFRSF12A, LMNTD2, MKI67, DEGS2, THEMIS, CHST8, S100A2, PTPRCAP,
PADI6, C4B, ALOX15, CLDN7, CHI3L1, AHRR, BUB1B-PAK6, KRT86, GOLGA8O, CACNA1E, CEMP1, LAG3, MAPK15, KIFC1, PANX2, PABPC1L2A, GIMAP1-GIMAP5, SDR42E2, S100A3, SMIM22, VSIG4, CDT1, GZMH, POC1B-GALNT4, TMEM139,
HLA-DQA2, FOXD4L4, SCGB3A1, ADAM11, TNFRSF18, LTK, KCNQ2, HOXD3, ASMT, GZMM, VSTM2L, TBC1D3C, BPIFA1, KLRC2, FNDC10, GABRA3, PNMA3, ZMYND15, POSTN, KLK4, CATSPERQ, TMT1B, SAA1, LILRB3, EML5,
ANKRD1, HRCT1, RAP1GAP, TMEM61, MAPK8IP1, EPHX3
